Sildenafil_NCI-H661
Homo sapiens, Harmonizome dataset Tahoe Therapeutics Tahoe 100M Perturbation Atlas

Sildenafil perturbation in NCI-H661 cell line (Tahoe Therapeutics)

Set type: drug perturbation
Association: gene-drug perturbation associations by differential expression of gene following drug perturbation
Measurement: gene expression by RNA-seq

Increased expression (100):
HSP90AB1, TSC22D2, HSPD1, HNRNPU, NPM1, ZNF292, HNRNPA2B1, HSP90AA1, MATR3, THBS1, HDAC9, EEF1A1, CALR, DNAJC5, VAPA, HSP90B1, PABPC1, DST, USP3, RYBP, HNRNPDL, PDGFC, MTF2, KMT2E, SUPT5H,
ITGB1, COL5A2, NAMPT, PTP4A2, CRY1, H1-4, HNRNPM, ZFAND3, RHEB, TPM3, EIF4G2, EIF3H, CSDE1, BCLAF1, HNRNPD, NAP1L1, ACSL3, YES1, ADAM9, HEY1, RBM39, CAPZA2, YAP1, SRSF1, PUM2,
PRPF40A, ANXA1, RPL5, APP, RAD21, TBC1D12, HNRNPA1, SRSF3, MACF1, SPTSSA, TRA2A, SEPTIN7, EZH2, TMSB4X, RPL3, CCT5, RBM33, PPM1D, UBE2D3, CTNNB1, TCP1, PAICS, NCKAP1, RTN4, SLC2A3,
RAD23B, FUBP1, CNOT4, EIF4G1, YWHAZ, DHX9, CFL2, RPL4, YWHAE, QKI, AKAP13, LUC7L3, MAPRE1, EIF3E, U2SURP, HSPH1, MB21D2, USP9X, SFPQ, NOP58, BMPR2, SET, SYNCRIP, PGK1, WDR43

Decreased expression (100):
- ERBB4 (erb-b2 receptor tyrosine kinase 4)
- COL11A1 (collagen type XI alpha 1 chain)
- CDH10 (cadherin 10)
- IMMP2L (inner mitochondrial membrane peptidase subunit 2)
- HCN1 (hyperpolarization activated cyclic nucleotide gated potassium channel 1)
- CADM2 (cell adhesion molecule 2)
- GPC3 (glypican 3)
- PCDH9 (protocadherin 9)
- HS3ST5 (heparan sulfate-glucosamine 3-sulfotransferase 5)
- CTNNA2 (catenin alpha 2)
- PCLO (piccolo presynaptic cytomatrix protein)
- TMSB10 (thymosin beta 10)
- RAD51B (RAD51 paralog B)
- VIM (vimentin)
- ADGRL2 (adhesion G protein-coupled receptor L2)
- RPS16 (ribosomal protein S16)
- BACH2 (BACH transcriptional regulator 2)
- LRRC4C (leucine rich repeat containing 4C)
- MPG (N-methylpurine DNA glycosylase)
- GAPDH (glyceraldehyde-3-phosphate dehydrogenase)
- FOXP2 (forkhead box P2)
- GALNTL6 (polypeptide N-acetylgalactosaminyltransferase like 6)
- SLIT2 (slit guidance ligand 2)
- TTC28 (tetratricopeptide repeat domain 28)
- CDH6 (cadherin 6)
- TMTC2 (transmembrane O-mannosyltransferase targeting cadherins 2)
- PLPP1 (phospholipid phosphatase 1)
- FTL (ferritin light chain)
- PLEKHG1 (pleckstrin homology and RhoGEF domain containing G1)
- HSPA5 (heat shock protein family A (Hsp70) member 5)
- MDK (midkine)
- TPT1 (tumor protein, translationally-controlled 1)
- NRG1 (neuregulin 1)
- N4BP2L2 (NEDD4 binding protein 2 like 2)
- ROBO1 (roundabout guidance receptor 1)
- RPS8 (ribosomal protein S8)
- SYT1 (synaptotagmin 1)
- ANKRD12 (ankyrin repeat domain 12)
- RALGAPA1 (Ral GTPase activating protein catalytic subunit alpha 1)
- ARL6IP1 (ARL6 interacting reticulophagy regulator 1)
- TOP2A (DNA topoisomerase II alpha)
- RNF13 (ring finger protein 13)
- TENM3 (teneurin transmembrane protein 3)
- SRP54 (signal recognition particle 54)
- RPL35A (ribosomal protein L35a)
- MBD5 (methyl-CpG binding domain protein 5)
- CBFA2T2 (CBFA2/RUNX1 partner transcriptional co-repressor 2)
- CTNNA3 (catenin alpha 3)
- STRN3 (striatin 3)
- GULP1 (GULP PTB domain containing engulfment adaptor 1)
- ATRX (ATRX chromatin remodeler)
- LATS2 (large tumor suppressor kinase 2)
- KIAA1328 (KIAA1328)
- B4GALT5 (beta-1,4-galactosyltransferase 5)
- ZFPM2 (zinc finger protein, FOG family member 2)
- HP1BP3 (heterochromatin protein 1 binding protein 3)
- PARD3B (par-3 family cell polarity regulator beta)
- RPS27A (ribosomal protein S27a)
- PCDH7 (protocadherin 7)
- TENM2 (teneurin transmembrane protein 2)
- FAM177A1 (family with sequence similarity 177 member A1)
- NBEAL1 (neurobeachin like 1)
- RPL37 (ribosomal protein L37)
- RPL31 (ribosomal protein L31)
- SOX5 (SRY-box transcription factor 5)
- MTHFD1L (methylenetetrahydrofolate dehydrogenase (NADP+ dependent) 1 like)
- BBX (BBX high mobility group box domain containing)
- SPAG9 (sperm associated antigen 9)
- TAS2R14 (taste 2 receptor member 14)
- INTS6 (integrator complex subunit 6)
- PAN3 (poly(A) specific ribonuclease subunit PAN3)
- FRY (FRY microtubule binding protein)
- ZBTB20 (zinc finger and BTB domain containing 20)
- FAF1 (Fas associated factor 1)
- BRWD1 (bromodomain and WD repeat domain containing 1)
- FNDC3A (fibronectin type III domain containing 3A)
- PSPC1 (paraspeckle component 1)
- NFIA (nuclear factor I A)
- PATJ (PATJ crumbs cell polarity complex component)
- HDAC8 (histone deacetylase 8)
- RPL9 (ribosomal protein L9)
- SIK2 (salt inducible kinase 2)
- TIAM2 (TIAM Rac1 associated GEF 2)
- CDH19 (cadherin 19)
- DIPK1A (divergent protein kinase domain 1A)
- PRRC2B (proline rich coiled-coil 2B)
- ANK2 (ankyrin 2)
- DDAH1 (dimethylarginine dimethylaminohydrolase 1)
- MEIS2 (Meis homeobox 2)
- MAP4 (microtubule associated protein 4)
- ANKIB1 (ankyrin repeat and IBR domain containing 1)
- DENND1A (DENN domain containing 1A)
- BCAS3 (BCAS3 microtubule associated cell migration factor)
- JMJD1C (jumonji domain containing 1C)
- RPS19 (ribosomal protein S19)
- GPATCH8 (G-patch domain containing 8)
- RPL26 (ribosomal protein L26)
- RPL36A (ribosomal protein L36a)
- UTRN (utrophin)
- MAML2 (mastermind like transcriptional coactivator 2)
